SLK knockdown 96h HEPG2
Homo sapiens, Enrichr library L1000 Kinase and GPCR Perturbations

Set type: genes differentially expressed after knockdown, knockout, mutation or overexpression of the named gene
Resource: https://clue.io/

Up-regulated or higher (300):
AAMDC, AANAT, ABL2, ADAM20, ADAM5, ADCYAP1R1, ADRA1A, AIRIM, ALOXE3, ALX3, ANKLE2, AP3B2, API5, ARHGEF15, ASCL3, ASIP, ASMTL-AS1, ATG4B, ATP2B3, ATPAF2, AVPR2, BAZ2A, BBS10, BCL2, BEGAIN,
BMP8B, BRF1, C14ORF56, C1orf35, CACNA1G, CACNG5, CADM3, CADM4, CALCR, CAPN10, CARD14, CASP2, CCDC40, CCDC9, CDH20, CEP41, CFAP74, CHRND, CLOCK, COPS8, CRHR1, CRHR2, CRYBA4, CSPP1, CYB561,
CYP2A13, CYP2C19, DAB1, DDX19A, DDX51, DHODH, DHRS12, DHX34, DISC1, DKFZP434A062, DOC2A, DRD3, DUSP14, DUSP7, ECE2, EDA, ELK1, ERAP2, ESS2, FAM204A, FAM90A1, FASTKD2, FLJ20712, FRMD1, FRMD4A,
FRMD8, FSHR, FSTL4, GCNT4, GEMIN7, GFOD1, GGT5, GH2, GNPTAB, GOLGA6A, GPC1, GPR157, GPR173, GPR4, GPR45, GSTT4, GTF2F1, GTF3C4, GTPBP1, GUCY2F, H1-6, H2AC4, HCG4B, HCN4, HOXC5,
HOXC6, HPS6, HR44, HS3ST3B1, IFNA5, IFNW1, IKBKB, IL21, INO80D, IQCE, IRS4, ISG20L2, JAG2, KCNA10, KCNB2, KCND3, KCNH4, KCNK15, KIF25, KLHL35, KMT2D, KRT33B, KRT35, KRT37, KRT38,
LCOR, LGALS13, LIM2, LINS1, LOC100130331, LOC100134713, LPAL2, LPCAT3, LRRN2, LZTS1, MAGOH2P, MAL, MAPK11, MAST2, MAU2, MC3R, MC5R, MED31, MGAT5, MGC2752, MGC2889, MIER2, MMP27, MOCS3, MRPS18C,
MYH15, NEIL1, NEU2, NEUROG3, NFKB2, NMBR, NPFF, NPVF, NPY2R, NPY4R, NR5A1, NRSN2, NSUN7, OCRL, OGFOD1, OPN1SW, OPRM1, OR1D2, OR1F2P, OR3A2, OR3A3, OR5I1, OR7A10, OR7C1, OR7E19P,
OR7E24, ORC4, OSBPL7, PARP11, PAX1, PAX4, PCDHGA1, PCDHGA9, PDE6A, PDE6B, PDE6H, PDGFB, PDZD7, PEX11A, PEX16, PI15, PIK3R4, PIK3R5, PKD2L2, PML, POM121L2, PPRC1, PRKAG2, PRKN, PRX,
PVT1, PWP2, RAB40AL, RARRES1, RBPJL, RCVRN, RHO, RIMS1, RLBP1, RMC1, RPE, RPL23A, RPL27, RPL41, RPLP0, RPLP1, RPS14, RPS15, RPS15A, RPS18, RPS23, RPS3A, RRH, RRN3P1, RRP1B,
RRP8, SAA3P, SCAND2P, SCLY, SCMH1, SCN10A, SCRN3, SEC14L3, SELL, SEZ6L, SHPK, SIRT6, SLC20A2, SLC22A17, SLC24A2, SLC25A17, SLC25A22, SLC25A30, SLC39A9, SLC4A5, SLC5A2, SLC6A2, SLC9A3, SMAD4, SMG6,
SMG7, SMIM8, SNAI1, SP3P, SP4, SPAM1, SPATA2L, STMN3, STX2, SUPT7L, SYDE1, TAAR3P, TAF1C, TAOK2, TBKBP1, TBR1, TBXA2R, TCF20, TCL6, TFIP11, TGS1, TIAM1, TIAM2, TIMM17A, TNR,
TRAF2, TRGV5, TRIM3, TRPC2, ULBP1, UPF1, URB1, VPS50, WNT2B, XCR1, YIPF4, ZBTB7A, ZHX3, ZKSCAN5, ZNF142, ZNF221, ZNF324, ZNF324B, ZNF576, ZNF614, ZNF629, ZNF668, ZNF764, ZNF79, ZSCAN32

Down-regulated or lower (300):
ZFTRAF1, SGK2, RWDD2A, BPTF, UBASH3A, MBD3, BMP2K, KDM4C, PGRMC1, SSR2, GCNT2, TEDAR, ANKZF1, SIGLEC5, UGGT1, HERC2P3, USP34, LHPP, TPI1, HUWE1, SEC24C, H4C6, HNF1A, LOC100294145, LOC100507424,
KIF23, GUCA1B, NIN, RPA1, TLL2, DNAJC28, GLRA1, STUB1, CCDC70, HMGB1, ANAPC13, ST3GAL4, PCNA, ARMC7, EIF4G2, LENEP, LILRA1, PSME1, OR10C1, LRAT, PACC1, B4GALT7, CACFD1, PIGO, TADA3,
BUB1, MATR3, DPAGT1, FKBP8, ATP1B4, GLB1L, AGFG2, RECQL5, FAM162A, TTTY2, SPAG5, PIN1P1, MOG, TYMS, BCL9, DDAH1, ATF6B, EDA2R, ZNF440, CCSER2, CNOT1, APAF1, POLH, SPDEF, SECISBP2,
PIWIL2, GAD2, ASCC1, NACA4P, TRMO, ATAD5, SGPL1, LHX1, CDC25C, ABCA2, VILL, MTMR12, MAG, CPLX2, SMIM7, C17orf75, ITGB1, RCAN3, GSTZ1, RAB4B, RPS29, FLJ21369, FGF17, SEMA4F, MKKS,
TTC21B, GDF15, DPH5, TTLL3, CREG1, HDAC3, PBOV1, MCM3AP, TUB, ATF7IP, LRRC37A4P, NAALADL1, LRTM1, GOLGA2P5, TTC27, ADGRE3, MLLT10, RHBDD3, PAGR1, EXOSC1, PPP4R2, TMSB10, CRYBA1, SETD2, CDK5RAP2,
CD101, KIF20A, BLOC1S1, PCYT1B, VSX1, EFNA4, KIR2DL2, CCHCR1, PPP3CB, WDTC1, AVPR1B, CCDC144A, LUC7L, IL17RC, OCEL1, NPHP1, CLN6, SLC35A5, PGAP3, SPEF1, DGKE, ANKRD36BP2, ONECUT2, ZSCAN12, ART1,
NAGLU, MXD3, NEK1, POU3F4, RAP2A, DCAF1, BOK, TRPC1, TSR2, SUMO2, DST, USP21, SSTR5, ZNF638, CCNI, PTGES3, SNTG2, SKIL, JADE2, N4BP2L2-IT2, PSMB5, XPO1, ZBP1, NLRX1, PHF7,
FTL, CCT5, NMRK2, HEMK1, PSMD2, H4C13, RMND5B, AKAP6, FRS3, SCN2B, APEX1, ERN2, FOXA2, RBP3, GIPR, DOC2B, TESPA1, APBB3, BTBD7, BABAM2, CALM2, PPIAL4A, OSGEP, FN1, LY6G6E,
FBXO40, ADAMTS13, CYP2A7P1, PPFIBP2, CAPZB, CEP97, ZNRF4, PLCH1, TASOR, CNGB3, BLTP1, LINC01963, N4BP1, ZBTB32, ZNF335, VWA7, CBX1, WDR59, OARD1, SLC9A7, PIGC, KCNC2, AMOT, SMYD5, SCIN,
SSX3, KIR2DL1, SGCA, RBBP9, DELE1, DCLK2, HNRNPA1, METTL25B, MTMR8, PRKAR2A, ZNF76, GP6, COQ7, TEP1, GNAS, JPH2, PPY2P, STRA13, NR2F6, FBXO24, MGC12488, ANGPT4, CLEC2D, TTC31, VPS13B,
ZMAT5, CLTA, CHML, TUBB, NSD1, ADCY10, ZNF44, ZNF32, PPCDC, NUDT7, NUBP2, ANXA2, PPIB, H2AX, HDAC6, PKD2L1, ST8SIA2, CLTC, SPAG7, CLASP2, BRD8, XYLB, PPP4R1, ENOPH1, PIGF,
HLA-DOA, NSL1, PFKFB4, KRT8, DUSP3, RASSF8, OXA1L, ARID1A, YIPF6, FOXL1, CDY1, PMF1, SSX5, DPYSL2, PPP1R11, METTL17, ASMT, ADAMTS20, TBX10, AFF3, CBX8, GPR39, ZNF41, TAFAZZIN, TMEM212
